Organism: Homo sapiens
Source: Enrichr library LINCS L1000 Chem Pert
Set type: genes differentially expressed after treatment with a drug or compound
Resource: https://clue.io/

Up-regulated or higher (31):
- SMAD1 (SMAD family member 1)
- PYCR1 (pyrroline-5-carboxylate reductase 1)
- RPS6KA2 (ribosomal protein S6 kinase A2)
- GBP1 (guanylate binding protein 1)
- SHC1 (SHC adaptor protein 1)
- MAOA (monoamine oxidase A)
- PHGDH (phosphoglycerate dehydrogenase)
- ZBTB38 (zinc finger and BTB domain containing 38)
- AHCYL1 (adenosylhomocysteinase like 1)
- MID1 (midline 1)
- RTN3 (reticulon 3)
- CHAC1 (ChaC glutathione specific gamma-glutamylcyclotransferase 1)
- EIF4EBP1 (eukaryotic translation initiation factor 4E binding protein 1)
- DDIT4 (DNA damage inducible transcript 4)
- CA1 (carbonic anhydrase 1)
- IGL (immunoglobulin lambda locus)
- QDPR (quinoid dihydropteridine reductase)
- GCH1 (GTP cyclohydrolase 1)
- IGLV2-23 (immunoglobulin lambda variable 2-23)
- MTHFD2 (methylenetetrahydrofolate dehydrogenase (NADP+ dependent) 2, methenyltetrahydrofolate cyclohydrolase)
- P4HTM (prolyl 4-hydroxylase, transmembrane)
- EFEMP1 (EGF-like fibulin extracellular matrix protein 1)
- ASNS (asparagine synthetase (glutamine-hydrolyzing))
- HLA-C (major histocompatibility complex, class I, C)
- NFKBIA (NFKB inhibitor alpha)
- F3 (coagulation factor III, tissue factor)
- TICAM1 (TIR domain containing adaptor molecule 1)
- DEPP1 (DEPP autophagy regulator 1)
- SHMT2 (serine hydroxymethyltransferase 2)
- HS2ST1 (heparan sulfate 2-O-sulfotransferase 1)
- PCK2 (phosphoenolpyruvate carboxykinase 2, mitochondrial)

Down-regulated or lower (68):
ADAMTS1, AHR, ANPEP, ANXA5, AOPEP, AOX1, APOD, AQP1, BCHE, C7, CALM3, CCND1, CLEC2B, CSGALNACT1, DARS1, DHCR24, DNAJB6, FHL1, FLRT2, G0S2, GALNT6, GATM, GNAI1, GPX3, H2AC6,
HK2, HMGCS1, HPGD, IDI1, IGFBP4, IL1R2, INSIG1, KIT, KRT16, KRT5, KRT6A, KRT6B, LDLR, LPXN, LTF, LY6D, LYZ, MARCKSL1, NUSAP1, PHLDA1, PKP1, PLN, PNP, PROM1, PTGS1,
RBPMS, ROBO1, S100A7, SERPINB2, SERPINF1, SOX9, SPRR1A, SPRR1B, SYNM, TFF1, TGFBR2, TIPARP, TM4SF1, TNFSF10, TPSAB1, TPSB2, VDAC1, ZEB1

Set: LJP009 HA1E 24H-regorafenib-10
